Gene set: BRD-K43389698_BMS-387032_LNCAP_24_h_3.33_um
Species: Homo sapiens
Database: Harmonizome dataset LINCS L1000 CMAP Signatures of Differentially Expressed Genes for Small Molecules
Set type: small molecule perturbation
Association: gene-small molecule associations by differential expression of gene following small molecule perturbation
Measurement: gene expression by L1000 assay

Increased expression (131):
1060P11.3, A2M, AAMDC, ADD3, ADH1B, AGL, AKR1C1, AKR1C2, AKR7A3, ALDH5A1, ALOX5, AMPD3, ANKRD36B, AP3S1, APBB2, APOBEC3G, APOE, AQP1, AQP3, AQP9, ATG12, BNIP3L, BSG, C5AR1, CA2,
CAV2, CD47, CD59, CD74, CETN2, CLU, COCH, COL18A1, COL1A1, COL5A2, COL6A3, CPB1, CTTN, CYBRD1, DDOST, DPYSL3, EGR1, EIF5A, EPCAM, EPHX1, FABP4, FCGR3B, FGFR3, FOLR1, FOSB,
FST, G0S2, GDI1, GFUS, GNB1, GPM6A, GPNMB, GPX3, GRB14, GSTP1, GUK1, GUSBP3, H1-2, HLA-DQA1, HLA-E, HLA-G, HMGN5, HP, IDS, IFI30, IFI6, IFIT1, IFITM1, IGFBP2, IGFBP5,
IGLL1, ISG15, KCNMA1, LAMP3, LGALS3BP, LRRC17, LTA4H, LYN, MEIS2, METRN, MSLN, MSRB1, NPIPB3, NQO2, NR2F1, NR4A2, NTS, NUCB1, PCK1, PCOLCE2, PFKM, PHLDA1, PLTP, PRKAR2B, PSPH,
RBP1, RGCC, RGS1, RIDA, SCD, SCGB1A1, SEL1L3, SERPINA3, SERPINA5, SERPINE2, SERPING1, SH3BGRL, SNX10, SORT1, SPARC, STC1, TBC1D9B, TIMP3, TMBIM6, TNFRSF21, TPGS2, TPP1, TRA2A, TTC3, TUBA1A,
UCHL1, VAMP7, WFDC2, WSB1, XIST, XPNPEP1

Decreased expression (156):
ABCF3, ADGRG6, ADRB2, AHNAK, AHNAK2, AKAP1, AKR1B10, AMD1, APEX1, ARF6, ASS1, ATP1B1, ATP2A2, ATP6V1B2, AUTS2, BAG3, BAG5, BAZ1A, C14orf132, C1orf116, CA12, CALM1, CANT1, CCNA2, CCNB2,
CDC20, CDC25B, CDC42EP4, CDKN1B, CEBPA, CEBPB, CHERP, CHMP7, CHORDC1, CKS2, CRNKL1, CSNK1D, CX3CR1, CXCL14, DAG1, DDIT4, DDX28, DDX39A, DEPDC1, DKK1, DLGAP5, DLK1, DNAJA1, DNAJB1, DUSP5,
DUSP7, EFNA4, ERBB2, FASTKD5, FBL, FCGBP, FOXO3, FRAT2, GABBR2, GAS1, GATA2, GEMIN4, GNL3, GPATCH8, GRB10, GSPT2, H2AX, HMGB2, HOXC6, HPGD, HSPA2, HSPA8, HSPH1, IKBKE, IMP3,
INHBB, ISG20L2, KCNN2, KEAP1, KIF20A, KRT23, KRT7, LIMCH1, LMNB1, MAK16, MAPK6, MAT2A, MB, MED1, METTL3, MGAT2, MKNK2, MTUS1, MYBPC1, MYC, NEK2, NET1, NFIB, NGDN, NKX3-1,
NOL11, NOP56, NUP62, NXT1, PARP2, PCGF2, PCNA, PIP4K2B, PLAC8, PLCB4, PLK1, POSTN, PRP4K, PRPF4, PSMD11, PTGER4, RAB14, RIN2, RIOX1, RNF139, RNMT, RNPS1, RPL39L, RRS1, S100A7,
S100A8, S100A9, SASH1, SLC30A1, SLC38A2, SMAD1, STMN2, SYNCRIP, TBX3, TFAM, TLE1, TMEM97, TMX4, TOB1, TOB2, TOMM70, TOX3, TSPYL4, TSPYL5, TXLNA, UCK2, USP22, UTP3, VGLL4, WDR82,
XBP1, YWHAE, ZBTB10, ZFP36L2, ZHX2, ZNF217
